Gene list: Elimusertib hydrochloride_RPMI-7951
Species: Homo sapiens
Database: Harmonizome dataset Tahoe Therapeutics Tahoe 100M Perturbation Atlas
Description: Elimusertib hydrochloride perturbation in RPMI-7951 cell line (Tahoe Therapeutics)
Set type: drug perturbation
Association: gene-drug perturbation associations by differential expression of gene following drug perturbation
Measurement: gene expression by RNA-seq

Increased expression (100):
VIM, VEGFA, FN1, PPP1R15A, EIF2AK2, COL6A1, SVIL, PABPC1, IFI44L, SP100, SMAD3, HDAC9, TMEM178B, APLP2, NFATC2, SPTBN1, MYH9, HIVEP2, HLA-E, ZSWIM6, NAV2, TGM2, ANGPTL4, ARRDC3, PARP14,
HSP90AB1, AKAP12, ATP2B1, FLNA, HUWE1, RNF213, OAS2, ADAR, DTX3L, COL5A3, ZNF395, SPTAN1, COL5A1, SAMD9, STAT1, BNIP3L, FAT1, HIVEP3, ACTN4, PLEC, SOD2, OPTN, SFPQ, SLC6A6, OAS3,
CALR, LAMC1, TNIP1, AFAP1, NR3C1, PLSCR1, CEP250, BHLHE40, CTNNB1, PARP9, IFIH1, SLIT2, ZBTB38, ETS1, DCBLD2, NFE2L1, TAF1, IFIT3, EHD4, ATF4, SOX9, IFIT1, MAD1L1, KTN1, PML,
KYNU, CLEC11A, NCOR2, UTRN, FNIP1, APP, CUL3, HNRNPUL2, HNRNPA1, AHR, HSP90AA1, PDIA4, MYOF, PDIA6, IFIT2, SAMHD1, GYS1, TBC1D8, TRIM22, OGA, TRANK1, ARHGEF2, RSAD2, TOP1, ESYT2

Decreased expression (100):
- FTL (ferritin light chain)
- COL1A1 (collagen type I alpha 1 chain)
- TPM4 (tropomyosin 4)
- HLA-B (major histocompatibility complex, class I, B)
- TIMP3 (TIMP metallopeptidase inhibitor 3)
- CXCL8 (C-X-C motif chemokine ligand 8)
- CADM1 (cell adhesion molecule 1)
- NDRG1 (N-myc downstream regulated 1)
- CDH13 (cadherin 13)
- ZMYND8 (zinc finger MYND-type containing 8)
- ZEB1 (zinc finger E-box binding homeobox 1)
- TPT1 (tumor protein, translationally-controlled 1)
- MTSS1 (MTSS I-BAR domain containing 1)
- CD44 (CD44 molecule (IN blood group))
- ITGB1 (integrin subunit beta 1)
- MMP12 (matrix metallopeptidase 12)
- IER3 (immediate early response 3)
- CEMIP (cell migration inducing hyaluronidase 1)
- SPARC (secreted protein acidic and cysteine rich)
- TMSB10 (thymosin beta 10)
- IL1B (interleukin 1 beta)
- MMP14 (matrix metallopeptidase 14)
- POTEF (POTE ankyrin domain family member F)
- HSPA5 (heat shock protein family A (Hsp70) member 5)
- RPL37A (ribosomal protein L37a)
- IQCJ-SCHIP1 (IQCJ-SCHIP1 readthrough)
- HSP90B1 (heat shock protein 90 beta family member 1)
- CALU (calumenin)
- RFX8 (regulatory factor X8)
- LRRFIP1 (LRR binding FLII interacting protein 1)
- RTN4 (reticulon 4)
- PDE4D (phosphodiesterase 4D)
- ARMC9 (armadillo repeat containing 9)
- SCD (stearoyl-CoA desaturase)
- TFPI2 (tissue factor pathway inhibitor 2)
- MAP4 (microtubule associated protein 4)
- ADAM12 (ADAM metallopeptidase domain 12)
- RPL35A (ribosomal protein L35a)
- NAMPT (nicotinamide phosphoribosyltransferase)
- GNAS (GNAS complex locus)
- GOLGA4 (golgin A4)
- PDIA3 (protein disulfide isomerase family A member 3)
- ACTG1 (actin gamma 1)
- PAPSS2 (3'-phosphoadenosine 5'-phosphosulfate synthase 2)
- PGK1 (phosphoglycerate kinase 1)
- EGR1 (early growth response 1)
- TTC3 (tetratricopeptide repeat domain 3)
- ABCA1 (ATP binding cassette subfamily A member 1)
- HM13 (histocompatibility minor 13)
- FAM20C (FAM20C golgi associated secretory pathway kinase)
- ATP13A3 (ATPase 13A3)
- PCBP3 (poly(rC) binding protein 3)
- GBE1 (1,4-alpha-glucan branching enzyme 1)
- ARPC2 (actin related protein 2/3 complex subunit 2)
- RRBP1 (ribosome binding protein 1)
- RPL37 (ribosomal protein L37)
- PLOD2 (procollagen-lysine,2-oxoglutarate 5-dioxygenase 2)
- ZNF292 (zinc finger protein 292)
- DLG1 (discs large MAGUK scaffold protein 1)
- ITPR1 (inositol 1,4,5-trisphosphate receptor type 1)
- SLC25A36 (solute carrier family 25 member 36)
- KMT2C (lysine methyltransferase 2C)
- LMAN1 (lectin, mannose binding 1)
- RAB2A (RAB2A, member RAS oncogene family)
- RPS6 (ribosomal protein S6)
- ENO1 (enolase 1)
- AKT3 (AKT serine/threonine kinase 3)
- RUNX2 (RUNX family transcription factor 2)
- RAI14 (retinoic acid induced 14)
- PTPRG (protein tyrosine phosphatase receptor type G)
- TRIO (trio Rho guanine nucleotide exchange factor)
- STC1 (stanniocalcin 1)
- NRP1 (neuropilin 1)
- GLIS3 (GLIS family zinc finger 3)
- HS3ST3A1 (heparan sulfate-glucosamine 3-sulfotransferase 3A1)
- TNNC1 (troponin C1, slow skeletal and cardiac type)
- MEF2A (myocyte enhancer factor 2A)
- LCORL (ligand dependent nuclear receptor corepressor like)
- MAML2 (mastermind like transcriptional coactivator 2)
- CLMP (CXADR like cell adhesion molecule)
- EGFR (epidermal growth factor receptor)
- EML5 (EMAP like 5)
- SEC61G (SEC61 translocon subunit gamma)
- NREP (neuronal regeneration related protein)
- EXT1 (exostosin glycosyltransferase 1)
- UBE2E2 (ubiquitin conjugating enzyme E2 E2)
- COL5A2 (collagen type V alpha 2 chain)
- DNAAF9 (dynein axonemal assembly factor 9)
- MT2A (metallothionein 2A)
- RPS12 (ribosomal protein S12)
- RNF168 (ring finger protein 168)
- SUPT3H (SPT3 homolog, SAGA and STAGA complex component)
- BRWD3 (bromodomain and WD repeat domain containing 3)
- ERO1A (endoplasmic reticulum oxidoreductase 1 alpha)
- PXDN (peroxidasin)
- ITGA1 (integrin subunit alpha 1)
- ANKRD11 (ankyrin repeat domain 11)
- SBF2 (SET binding factor 2)
- AHRR (aryl hydrocarbon receptor repressor)
- MARCKS (myristoylated alanine rich protein kinase C substrate)
